Organism: Homo sapiens
Source: Harmonizome dataset LINCS L1000 CMAP Chemical Perturbation Consensus Signatures
Set type: small molecule perturbation
Association: gene-small molecule associations by differential expression of gene following small molecule perturbation
Measurement: gene expression by L1000 assay

Increased expression (277):
CPNE1 LHPP RYBP H1-0 RAB3GAP1 SLC44A1 CNPPD1 FRMPD4 KIF3B BAHCC1 SRSF5 SCGB2A2 FOXO3 ATP2A3 BCAS1 VPS35 RFWD3 CNKSR2 PLA2G1B NPRL2 MT1F TTBK2 VPREB1 AAR2 PPP6R3
DOHH STAU1 PNLIPRP2 VAMP1 ACE2 CTNNBL1 EGLN2 IER2 TRIM52 MYT1L PID1 MCM5 ELAVL3 UBE2C GLA CELA2B NUFIP1 LDB1 UNC13A CHN2 DDX27 IGF2BP1 CDC42EP2 CBX7 KCTD2
GLOD4 TYW2 CCNF HTR2A RECQL4 SEC14L5 CDK5RAP1 SFXN3 KPNA1 MTUS2 IST1 FCHO1 JUP MT1G INSR PTPRN RFPL1S JUND FLCN FAAH POLD3 CNOT9 MT1H MRM3 CLSTN3
CD2BP2 ZNF506 SPSB3 CCND1 IP6K1 TMCC2 SYF2 MOBP SCGB1D2 PNLIP NDUFAF7 COX11 GRM3 SNAP91 PEX14 UBE2Z PTPN1 FOXO4 CACNA2D3 GTPBP1 CCDC121 SEMA6A DYNC2LI1 DNMT3B YARS2
SLC8A2 SMG7 ENO2 SSTR3 FBXO7 VAV3 UBE2O SMG8 TTC1 ENOX1 RAB8A KIAA0319L HTR1E ADGRG3 P2RX1 ACTR5 SULT4A1 AP3M2 ADGRB3 NPPB KBTBD11 RPH3A ANKRD49 TUBD1 MYO9A
VEZT C2CD2L LZTR1 ZNF430 RBM41 XK DNAJC9 TBXA2R FRAT2 BRD2 GRM5 CDK5R2 SCO2 ADCYAP1 KLF2 TXLNA ZNF410 ATP9A FBXW7 MAP2K3 RSAD2 CDH4 DLGAP2 FA2H GPR157
S1PR4 KIF20B ABCB1 DPYSL4 CSPP1 CDKN2D LTK LEFTY1 PRR5 DMTN LDLRAD4 PHF21A CTDP1 ASB8 PIN4 TSPAN2 LAMP5 AGAP2 ADGRE3 DALRD3 TMEM186 SCGN PRG2 PTK7 LPAR4
REEP4 MOG SLCO1A2 DENND5B LRRC19 RETREG2 ADGRE2 ENTREP2 KIF1A POLR2A LLGL2 SGTA KCNAB1 DNAJB14 BSDC1 XKR8 GPBP1L1 KARS1 TMEM97 GNA12 IQCC LDB3 CC2D2B C1orf216 PTPRR
ISLR DENND3 CYP4F2 NLRP3 KLF7 RTCB DHRS2 SRSF6 GPR6 TK1 ACTN1 OLFM4 DGKB BSN ARMCX5 DCAF11 GATA6 SYCP1 BTBD8 SRPRB STMN2 ISG20L2 TBX3 CACNG3 DPEP1
DCAF13 CRISP1 KCNA5 DHX35 TMEM115 ZNF444 ZNF281 H2AX TELO2 AAK1 TPH1 GULP1 CCDC9 MAN2A2 PPP1R10 SYN3 PCLO MLF2 RAI2 YY1AP1 RHOB NUCLEOLIN AP2S1 PCDH9 AGTR2
P2RY13 ZNF646 PARP6 SLC26A3 NFS1 LAS1L MUL1 CCDC88A NUCKS1 NTRK3 NFE2 KIF4A ARFGAP3 BIN3 PPP1R9A LMTK1 ERGIC3 CCDC81 NMBR RTF2 SYNGR1 LZTFL1 BABAM1 PARD6A GSS
INTS11 OR7A5

Decreased expression (227):
FEZ1, ASCC3, ENOSF1, FYN, PCDHGA3, HTATIP2, RTCA, CRCT1, MDFIC, CAPRIN1, NAA11, KLHL12, IGFBP3, HADHA, BEX4, PDCD2, TRAPPC10, CRYAB, OSBPL3, PXN, GTF2I, SOHLH2, SUPT20H, SF3B4, GPX3,
GSN, KCTD12, RAMP2, PAM, RAP1B, IFI16, ADAM20, HDAC4, RAB3D, PHF11, MYH6, VPS26C, RARG, SRGN, PEX7, UFM1, WWTR1, HIPK1, TCP11L1, RHCG, GH1, HDGFL3, UBE2L6, UCHL3, CHRNA9,
CCL1, CAV2, CRNN, ATP5IF1, MMP10, CNN3, PEX19, HLA-B, CALCRL, MPDZ, E2F5, MYOZ1, NUP160, ABCF2, MYO10, FBN1, ATF6B, DUOX1, CBS, PSMB8, ALX1, UBA6, NRAS, KANSL3, ARSD,
DDR1, ABCD3, MIA, SH3BGR, ART3, DUSP14, PREP, FAM107A, GRP, QKI, SNTB1, ARHGEF5, AP1S2, ZNF106, SPANXD, REV3L, COL4A1, TNNI3, COL4A2, PSMB9, OSBPL11, TBL2, NEDD9, UBFD1, SCP2,
HEY2, DSTN, ARHGEF11, PGAP6, SLC30A9, RMDN1, TWSG1, EIF2B1, ATP9B, NCBP2, TSPAN32, ATP2A2, MAF, TGM1, ADPRH, TGM3, PAFAH1B2, PSMG1, PLA2G4A, RGS17, XPOT, CREM, PRNP, COQ3, NCBP1,
SIGLEC9, POLDIP2, TMED10, SPRR3, SLC25A24, RIT1, FOLR1, SNRNP27, ST8SIA2, KIF2A, ERAP1, YES1, PRCP, SPG11, CDC50A, FABP5, PHKG1, S100A4, EDC3, SELENOF, LDHA, ZDHHC13, CTSB, AKAP11, BCL7B,
TNIK, SLPI, TRPC2, PIK3C2A, TRPV4, PPA1, NAA35, FBXL5, ITGA10, CNBP, ZNF516, CRYL1, HLA-C, SPRR2B, ID3, ITGB7, ANTXR1, HLA-DRA, SSBP2, TMED5, RSU1, SLC9D1, TMEM74B, GPR68, ADAM15,
FPR3, PCDHA5, PALMD, PGAP1, ACTN2, PDIA4, DOCK4, RRAS, SCRG1, DDX60, KRCC1, REC8, FNDC3A, NIPSNAP1, MFNG, C1QL1, AP2B1, MYH7, TBXAS1, PHF10, KCNC3, KPNA4, COLEC12, LAIR2, STXBP1,
ITGB2, STK17A, PODXL, SLC7A7, PFKFB1, ELOVL6, ARPC5, IDE, FNTB, KLK13, NELFE, SAMHD1, DYNLT1, DAZAP2, DOCK9, ADAMTS2, CSTB, VAMP5, POSTN, CSH1, MYL12A, GRK4, PRKAR2B, LRRC1, DOCK10,
PTPN11, DNAJC17

Gene set: BRD-K04714488
